CPC015 MCF7 6H-vitexin-10.0
Homo sapiens, Enrichr library LINCS L1000 Chem Pert

Set type: genes differentially expressed after treatment with a drug or compound
Resource: https://clue.io/

Up-regulated or higher (28):
- COPS8 (COP9 signalosome subunit 8)
- NRG1 (neuregulin 1)
- ZSCAN2 (zinc finger and SCAN domain containing 2)
- ZSCAN18 (zinc finger and SCAN domain containing 18)
- ARHGAP25 (Rho GTPase activating protein 25)
- TAPBPL (TAP binding protein like)
- ZWILCH (zwilch kinetochore protein)
- ZNF787 (zinc finger protein 787)
- ZNHIT3 (zinc finger HIT-type containing 3)
- COPS7B (COP9 signalosome subunit 7B)
- PGAM1 (phosphoglycerate mutase 1)
- ZNF821 (zinc finger protein 821)
- DCSTAMP (dendrocyte expressed seven transmembrane protein)
- KIF3B (kinesin family member 3B)
- NRTN (neurturin)
- IMPDH1 (inosine monophosphate dehydrogenase 1)
- TMEM230 (transmembrane protein 230)
- KCNK15 (potassium two pore domain channel subfamily K member 15)
- STAMBP (STAM binding protein)
- HLA-DRA (major histocompatibility complex, class II, DR alpha)
- TCF7 (transcription factor 7)
- TRAM2 (translocation associated membrane protein 2)
- LDHC (lactate dehydrogenase C)
- NRP2 (neuropilin 2)
- CLOCK (clock circadian regulator)
- APMAP (adipocyte plasma membrane associated protein)
- TAOK2 (TAO kinase 2)
- KIF17 (kinesin family member 17)

Down-regulated or lower (3):
- HNRNPH2 (heterogeneous nuclear ribonucleoprotein H2)
- ARHGAP33 (Rho GTPase activating protein 33)
- CRY2 (cryptochrome circadian regulator 2)
